Organism: Homo sapiens
Source: Enrichr library Disease Perturbations from GEO
Set type: genes differentially expressed in disease samples or models against controls
Resource: http://www.ncbi.nlm.nih.gov/geo/

Up-regulated or higher (386):
AAMDC ABHD16B ACAT1 ACAT2 ACP5 ACSS2 ADAP2 ADGRE2 ADGRF1 ADGRG3 ADH1A ADH1C ADRA1A ADRA2A AFDN-DT AIF1 AIM2 AK4 AMPD1 ANGPTL1 ANKRD22 ANKRD42 APOBEC3A APOC1 APOE
APOL6 ARHGEF40 ARL4A ARL6IP5 ARPC5L ASPN ATP13A3 ATP6V1B2 ATP6V1E1 ATP6V1H ATXN3 BAG3 BAK1 BATF BATF2 BCAT1 BCL2L14 BFSP2 BIRC3 BIRC5 BLVRA BUD13 C1orf54 C1QA C1QB
C3orf70 CA1 CA2 CA4 CALHM6 CAMP CARD16 CCDC170 CCL13 CCL20 CCL28 CCL4 CCL8 CCR5 CCR7 CD24 CD28 CD3D CD48 CDCA5 CDCA7 CDK13 CEACAM5 CEACAM6 CEACAM7
CENPA CENPW CEP15 CEP55 CFD CFL2 CHI3L1 CHRDL2 CHST2 CKAP4 CLCA4 CLEC4A CMSS1 CMTM1 CMTM6 CNIH3 COMMD6 COMP COPS2 COQ3 CPM CSTB CTSG CTSL CTSS
CTSV CXCL1 CXCL11 CXCR4 CYP4F11 DACT2 DAPL1 DCK DDX3Y DHCR24 DICER1 DNA2 DNASE1L3 DPP10-AS1 DPP3 DUSP26 DUSP6 DYNLT2B E2F3 E2F7 EAF2 EDEM3 EFCC1 EGR1 EGR2
EHF EIF1AY ELF3 EMILIN2 ERLN ETNK1 F2R FABP5 FAM107B FAM111B FAM167A FCGR1BP FER FGFBP1 FMOD FXYD3 GARS1 GAS5 GBP1 GBP2 GBP3 GBP4 GBP5 GCNT3 GFAP
GHITM GIMAP2 GIMAP5 GIPC2 GJA1 GLIPR2 GLO1 GMFG GNE GPR183 GRAPL GSKIP GZMK H1-0 H1-5 H2AC15 H2BC26 H2BC5 H4C13 H4C2 H4C3 H4C4 HAVCR2 HBB HEPACAM2
HIF1A HK2 HMGB2 HMX1 HOXB7 HRCT1 HS3ST1 HSBP1L1 HSD11B1 HSD11B2 IDO1 IFI16 IFI27L2 IFI30 IFIT1 IFITM1 IFITM2 IGFBP7 IGHV3-30 IGHV3-48 IGK IGKC IGKV1-5 IGKV1D-13 IGKV3-20
IL1B IL1R2 IQGAP2 IRF4 ISG15 ITLN1 ITLN2 ITM2A ITM2C JCHAIN KCNE3 KCTD15 KICS2 KLRB1 KRTAP1-1 KRTAP5-8 LAG3 LCE2A LCN2 LCP1 LDHB LEPROTL1 LILRB3 LINC01101 LINC01588
LIPH LMNB1 LOC100419583 LOC401127 LOC644450 LST1 LTB LYPD5 LYPD8 LYZ MAB21L2 MACIR MAPK6 MCUB MIPEP MIX23 MMP12 MNDA MRTO4 MS4A4A MT1B MT1F MT1G MT1H MT1M
MT1X MT2A MTFMT MTHFD2 MTSS1 MUC1 MYB NCAPG NCF2 NCKAP1 NDUFB3 NNMT NOS2 NPY NUCB2 NUPR1 NXPE1 NXPE2 OLFM4 OXCT1 P3H2 PCSK1 PDZK1IP1 PGAP4 PGM1
PIGR PLA2G2A PLA2G7 PLAC8 PNLIPRP2 PNP POSTN POU2AF1 PPP1R12A PPP1R14D PRCP PROS1 PRR34 PSMB8 PSPH PTPRN2 PWWP2A RAB15 RAB27A RAB32 RAB43 RACGAP1 RARRES1 REG4 RFK
RGS1 RGS10 RGS22 RHBDF2 RHEX RILPL1 RILPL2 RIPK3 RIPOR2 RNF139 RNF148 RPS3 RPS4Y1 RPSAP52 RRN3P1 RRS1 RSAD2 RSPO3 RTN4IP1 SAMD10 SAMD13 SAMD9 SAMD9L SARAF SCGB2A1
SCNN1A SCUBE2 SERP1 SERTM1 SET SGCA SGMS2 SH3GLB1 SLAMF7 SLC17A8 SLC1A3 SLC26A3 SLC2A1 SLC38A1 SLC39A8 SLC66A1LP SLITRK6 SLPI SMIM14 SNX16 SPINK2 SPINK4 SQOR STAT1 STK31
STMN1 SULT1B1 TC2N TCEAL9 TFCP2L1 TFF1 TFF3 TFRC THEMIS2 TIFA TIMD4 TIMP1 TK1 TLE4 TLK1 TMED9 TMEM204 TMEM61 TNFAIP8 TPSB2 TSPAN1 TSPAN15 TTC39A TTTY15 TXNIP
TYMS TYROBP UQCRB VASN VHRT VMP1 WNT5A ZC3H12A ZG16B ZNF214 ZNF710

Down-regulated or lower (214):
AADAC, ABCC2, ABCG5, AGAP4, AGXT, AHSA2P, ALDOB, ALPP, ANGPTL4, ANK1, ANKRD20A2P, ANKRD20A9P, ANXA13, APOA1, APOA4, APOB, ARHGAP36, ARNT2, AS3MT, ATP13A4, BAGE4, BAHCC1, BEGAIN, BLK, BLNK,
C1QTNF4, C2orf92, CABP7, CARMN, CASR, CATSPER1, CAV1, CCDC66, CCL25, CD160, CHRNA3, CHST6, CLEC18B, COL16A1, CPO, CPS1, CPSF1, CPT1B, CRIP1, CRYBB2P1, CRYZ, CTCFL, CTSZ, CUBN, CXCL8,
CYTH3, DCAF15, DCAF4L2, DDX56, DEFA6, DHRS1, DMRT1, DNTT, DOCK7, DPYSL4, EDN1, ENAM, ENO3, EPHA2, EPO, ERAP2, FABP6, FABP7, FAM151A, FAM43B, FAT1, FAT2, FGF18, FOLH1, FOLH1B,
FOXN4, FXR2, FZD7, G0S2, G6PC1, GAL3ST1, GALNT14, GATM, GCNA, GLI4, GNG4, GOLGA2P2Y, GSDME, GSTA1, GSTA2, GSTA5, GUSBP3, HLA-DRB1, HLA-DRB4, HOXA11-AS, HOXA5, HS6ST3, INHBB, INMT, IQCN,
JSRP1, KCNG1, KIAA0485, KLRC3, KRT12, LEPR, LIMS3-LOC440895, LINC00926, LINC01015, LIPA, LOC100128398, LOC100132356, LOC100240735, LOC100507377, LOC114224, LOC389906, LOC642236, LRAT, LRRC2, LRRC4B, LUC7L, LURAP1, MAPKBP1, MGAM, MIA,
MIR23AHG, MLN, MLXIPL, MMP1, MMP3, MS4A3, MST1, MTRR, MTTP, MYO1C, NAT8, NBEAL1, NCKAP5, NEIL3, NID2, NOX5, NTS, ONECUT2, ORF1, OSR2, OVOS2P, PCNT, PDIA2, PDZK1, PEG3,
PFKFB4, PGAM5, PIEZO1, PILRA, PKD1L1-AS1, PLB1, POU4F3, PPP1R12B, PPP6R1, PRAG1, PRKAB2, PRTFDC1, PTGES, PTPRB, RAB17, RAP2C-AS1, RBMXL2, SCARNA17, SDHAP2, SELENOP, SETD1A, SI, SIGLEC11, SIX4, SLC10A2,
SLC23A1, SLC28A2, SLC5A1, SLC6A20, SLC6A4, SLC6A5, SLC7A9, SMG1P5, SMLR1, SMYD4, SOAT2, SPANXD, STRC, TBC1D3F, TCEA2, TDRP, TM4SF5, TMEM229A, TPO, TPPP3, TRG-AS1, TRIM54, TYRP1, UBE2Q2P16, UGT2B10,
UGT2B11, UGT2B15, UGT2B17, VCX, VCX2, VCX3A, VEPH1, VPS18, XIST, XPNPEP2, ZDHHC11, ZFP36L2, ZNF559, ZNF692

Gene list: ulcerative colitis DOID-8577 human GSE11223 sample 587
Study: GSE11223
